Gene list: CRCGN013_HEPG2_24H:P11
Species: Homo sapiens
Database: Harmonizome dataset Carcinogenome Chemical Perturbation Carcinogenicity Signatures
Description: nickel (ii) sulfate hexahydrate 1.24 um perturbation at 24 h in HEPG2 (Carcinogenome)
Set type: small molecule perturbation
Association: gene-small molecule perturbation associations by differential expression of gene following small molecule perturbation
Measurement: gene expression by L1000 assay

Increased expression (14):
NUDT9, CCDC92, LOC122526780, SFTPB, HSPA1A, DYRK3, FPGS, RAB31, SMARCD2, PPP2R5E, NUP133, NUDC, BIRC2, RBKS

Decreased expression (44):
FIS1, KDM3A, ABL1, LDHD, IARS2, ARID5B, TUBB6, EGF, PEG10, MAPK13, RALA, CCNB2, COG7, ZNF586, DCK, CTSD, CCNB1, RAI14, TLR4, PCK2, MAP7, CCDC88C, CASP5, ATP6V0B, CRABP2,
NPHS1, TLR1, EXT1, KLHL27, SLC5A12, ZNF362, EHF, EPN3, DHRS7, CR2, DBF4B, HOXD9, CLEC4A, RGS9BP, ZNF750, EYA4, THSD4, CUBN, IFT70A
